Set: Sirt7 Counteracts Stabilizing Heterochromatin GSE146247 1
Species: Mus musculus
Database: Enrichr library RNAseq Automatic GEO Signatures Mouse
Study: GSE146247
Set type: genes differentially expressed between conditions of a GEO RNA-seq study

Up-regulated or higher (250):
Cxxc5, P3h3, Ifitm1, Col4a1, Vegfa, Furin, Pias3, Errfi1, Pgm2, Igdcc4, Man1c1, Six4, Ece1, Slc39a7, Col6a1, Pknox2, Aebp1, Gsn, Zcchc24, Egr4, Sbno2, Shb, Mxd4, Gria1, Dpysl3,
Actrt2, Bmp1, Gm8823, Plxnd1, Slc2a3, Htra1, Man1a, Lama5, Colec12, Mrc2, Six2, Ndn, Prss23, Begain, Rhbdf1, Piezo2, Hdlbp, Nrbp2, Col6a3, Mfap4, Prrx1, Exosc6, Lamc2, Lmod1, P4hb,
Mif-ps6, Cnn2, P3h1, Aldoa, Pamr1, Zic2, Tnc, Chpf, Tmed3, Cpe, Phldb2, Grk5, Man1b1, Col1a2, Lgals3, Ttc17, Mn1, Yif1a, Ttyh3, Six1, Col3a1, Pdgfrb, Wbp1, Lrig3, Ass1,
Pygb, Usp9x, Tbx1, Mybl1, Neto2, Cd44, Lgr4, Fn1, Shisa2, Cercam, Chpf2, Pcx, Mmp2, Col6a2, Ccn2, Col4a2, Cd248, Col11a1, Dsel, Lrrc17, Lrp1, Dlk1, Trim62, Copz2, Galnt5,
Itgb4, Tpcn1, Cacna1a, Ltbp2, Sez6l2, Dchs1, Sparc, Pdlim7, Ggt7, Bhlhe40, Ergic3, Arsi, Syngr1, Lamc1, Nr2f1, Rarb, Faim2, Cd82, Cdh11, Golm2, Ccdc80, Abcc1, Ptk7, Shisa4, Mab21l2,
Col18a1, Lmtk3, Rogdi, Smad3, Sned1, Nid2, Tbx2, Pcdhb10, Foxc1, Igfbp7, Lrig1, Bbln, Nrp2, Prrx2, Cebpd, Gm12241, Thbs2, Fbln2, Sil1, Sema3c, Ptx3, Emilin1, Wwtr1, Col5a1, Lama4,
Aplp1, Dio2, Ckap4, Iqsec2, Tle3, Maged2, Glis1, Sfrp1, Syt11, Mest, Col13a1, Enpp2, Ppp1r14a, Eef2k, Gm5424, Tfap2c, Snx18, Tenm2, Phlda3, Irf2bpl, Cdh6, Ppib, Itm2c, Slc25a1, Maged1,
Jag1, Tgfbi, Socs1, Prag1, Obsl1, Pxdn, Fbn1, Psap, Ephx1, Ddit4, Ca11, Crabp2, Sema3b, Atp6ap2, Col7a1, Pcdhgc5, Tnfrsf21, P3h2, Igfbp5, Cxcl1, Nbl1, Pld3, Dapk1, Tmem214, Stra6,
Nlgn2, Cul7, Gap43, Mylk, Tmed9, Galnt2, Acot10, Cpa4, Rtl8a, Lamb1, Pkdcc, Pdzrn3, P4ha1, Man2b2, Igfbp2, Dennd2b, Junb, Ptprg, Adam12, Igfbp4, G6pdx, Adamts14, Rrbp1, Trpv2, Ahrr,
Plxna2, Pcdhb6, Ltbp1, Ltbp3, Col5a2, Grina, Crhbp, Loxl1, Crtap, Scg2, Col1a1, Col16a1, Actg2, P4ha2, Msx2, Egr1, Mapk8ip3, Slc22a17, Dusp1, Mxra8, Nrep, Lamb2, Pitx2, Pcdhgc3, Rdh10

Down-regulated or lower (250):
Vcan, Mcm7, Fgf5, Thbs1, Ntm, Hnrnpd, H1f0, Hnrnpab, Dek, Atad2, Lmnb1, Oxtr, Incenp, Afap1l1, Ptma, Cdh4, Cct2, Uchl5, Ttll5, Smc1a, Fen1, Slc7a11, Mybl2, Gm12503, Ndc80,
Ddx39a, Stmn2, Cdh2, Bub3, Ect2, Ivns1abp, H2ax, Mcam, Srsf3-ps, Atp6v1b2, Pak1, Eif4a1, Anp32b, Kif4, Ptprb, Brix1, Txnrd1, Mmp16, Hat1, Tbx3, Gfra1, Lmo7, Hspa1b, Cse1l, Magee1,
Sack1d, Tubb4b-ps1, Ncapd2, Ddah1, Aurkb, Tuba1b, Pttg1, Lratd1, H3f3b, Psmd2, Mad2l1, Smurf2, Hoxb3, Cct8, Hdac2, Herc4, Ccnb2, Diaph2, Hmgb3, Aspm, Pcna-ps2, Gm15937, Pa2g4, Gm12816, Frmd6,
Ezr, Hspd1, Fras1, Cdkn3, Ephb1, Dars2, Hsp90aa1, Top2a, Hyi, Dkc1, Gopc, Oip5, Rrm2, Gm9531, Pip5k1a, Bcar3, Prkd1, Rap1gap2, Ran, Pdgfc, Gm14892, Serpine1, Hmgb2, Ncapg, Efemp1,
Anp32e, Hmga1, Cacybp, Nucleolin, Pnpo, Cip2a, Prkag2, Atp1b1, Trbc1, Smc4, Coro1c, Tuba1c, Rrm1, Gm4617, Psmd14, Atp8b1, Aurka, Nfib, Ctps1, Tmem237, Cdk2, Rps6ka1, Tmpo, Hnrnpm, Slitrk4,
Marchf4, Cnbp, Gm13176, Smc2, Pbk, Tagln2, Nfix, Uap1, Gm12479, Nono, Hand2, Lmnb2, Hspa2, Adarb1, Hmga2, Nasp, Epb41l3, Crim1, Gm3687, Slc35f3, Gm5511, Mme, Hnrnph3, Gm7856, Ebna1bp2,
Plk1, Ssrp1, Nrk, Tle4, Gm7278, Col12a1, Ptprf, Gabra3, Tcof1, Rcc1, Fkbp4, Ntng1, Adamts6, Gm11875, Hnrnpr, Clec11a, Zwilch, Clns1a, Nup205, Bub1, Gm38158, Iqgap3, Epas1, Mical2, H1f10,
Mcm5, Ankrd1, Rbmx, Dkk1, Cit, Dsp, Hmgb1, Kif23, Usp1, Tnnt1, Cks2, Xpo1, Hmgn2, Atp10d, Cldn11, Ccnd1, Cmss1, Supt16, Hnrnpa2b1, Diaph3, Gm7067, Ccdc85a, Arhgap11a, Anln, Dnajc9,
Hnrnpu, Xrcc5, Etv4, Setd2, Amigo2, Naa15, Cryab, Gpr85, Bdnf, Foxm1, Itga6, Krt18, Mlh1, Nav2, Espl1, Fanci, Gm5391, Mcm3, Hnrnpa3, Mxd3, Nsd2, Lrrfip2, Ldha-ps, Stmn1, Mcm4,
Mcm2, Cenpf, Ezh2, Prc1, Ube2s, Prkdc, Kif2c, Npm1, Cct5, Wnk4, Tfap2a, Tyms, Cdc20, Gm5643, H2az1, Nav3, Serpinb7, Ncaph, Ntrk3, Rpa1, Gm11814, Mpdu1, Ipo5, Timeless, Arl6ip1
